# GINM1

Organism: Homo sapiens
Source: CM4AI KOLF21J CRISPRi Gene Perturbation Atlas, Harmonizome

Up-regulated genes (253):
FAM229A, STEAP4, KCNRG, GPD1, STRN, C1orf146, SMAD4, NLRP10, CARD18, POPDC2, ADGRE3, IPO5, ACAD8, ZNF436, WDR75, IGFL2, OR52N2, OTUD6A, SPATA22, OOSP4B, BCO1, PPP1R9B, GBP4, EBI3, ICAM5,
POU3F2, CHRNA1, PER3, PODXL, ZNF180, TAS2R20, CHCT1, RIIAD1, KL, SLX1A, TCAF2, HAO2, ZNF257, ZC3H15, OSGIN1, LGALS2, SPHKAP, LRRC24, NLRP6, ROM1, GFY, F5, NID1, KIFAP3, NEURL3,
MUSK, OLIG3, GGT5, ART1, MYF5, RNF40, NPB, PDE6C, CLEC4G, TMEM225B, MTLN, VPS33A, TWIST1, HSD17B10, DYNLRB2, AIPL1, MAGEA2, ACE2, PRPF40B, ICMT, RBM27, TRPM1, TOP3A, FXYD3, MMD2,
KCNJ9, PIGZ, ACRBP, SERPINA5, IL5RA, ACVRL1, ABCB1, CKM, SIAH3, CIDEA, ACKR2, ITGA8, TG, SSTR3, RBM7, ROR1, SERPINB8, CCDC14, NKAPL, HGD, CIMAP1C, ZPBP, PLGLB1, PADI4, CEACAM20,
SPDYE11, SRA1, SLITRK6, SLC6A4, DNA2, CCN5, OR9H1, OR5B2, KLRF1, EPCIP, FIMP1, CATSPERZ, RHOC, RGSL1, BHLHE40, SMPD1, DUSP29, SLC26A1, KCNT1, RIPPLY3, THBD, VSIR, OR56A4, DPF3, GSTT2,
FHL5, MYO7B, PANO1, FYB1, GRIA4, FADS6, GSG1, MS4A4A, FRMD4B, PLIN5, GCOM1, AZIN2, USP32, ATOH1, PNMA5, HAMP, AMMECR1L, PVRIG, TBX1, SERTM2, GOLGA8H, MEPE, ZC3H11D, NPY4R, CMTM5,
IRAK3, EIF2AK4, TTR, ZC3H11C, PCDH8, IRF8, AKAP4, CATSPERH, MEAF6, TH, NTSR2, ARHGAP6, WDR76, LAX1, CCR3, DDX4, ERMN, CRB1, GCM1, CCDC87, STX11, CNR2, SEL1L2, RBM47, STING1,
MRGPRX2, PRDM13, IFNGR2, LSM6, DYNAP, PRR22, RNF2, PTH, OR6F1, OXT, IL2RB, PRRT1B, EFTUD2, PEX2, PLCD4, MEI1, C22orf31, CIMIP5, CBX2, SUPT20HL1, RBP4, CCER2, LGALS4, OLIG1, PLA2G1B,
DNAAF1, DDC, MPP3, MSH4, CIT, CNTFR, CCN6, SDSL, ARPC2, OR1L6, KLK2, ASB11, NFAM1, GSX2, COPZ2, ROBO4, RAP1GAP2, AIFM1, TEKT1, CDKN2B, KIRREL3, ME2, TM4SF19, BLOC1S6, CNGB1,
HAND2, MEIOSIN, TRIM17, LIMS3, C2CD4B, MAP3K19, TSPAN1, FLI1, SLC7A9, CAGE1, ANXA1, LPO, ICAM2, RAX, DMRT1, H4C14, URM1, ADGRG3, HTR1B, PFDN2, CD96, EZHIP, EEF1AKMT1, SERPINA11, RRS1,
IFITM10, ADIRF, CFI
